CPC006 SKMEL28 6H-manumycin a-10.0
Homo sapiens, Enrichr library LINCS L1000 Chem Pert

Set type: genes differentially expressed after treatment with a drug or compound
Resource: https://clue.io/

Up-regulated or higher (146):
- TAF1A (TATA-box binding protein associated factor, RNA polymerase I subunit A)
- NPBWR2 (neuropeptides B and W receptor 2)
- ITGB3 (integrin subunit beta 3)
- EDA2R (ectodysplasin A2 receptor)
- ZZEF1 (zinc finger ZZ-type and EF-hand domain containing 1)
- CDC14B (cell division cycle 14B)
- PLXNB1 (plexin B1)
- PRCP (prolylcarboxypeptidase)
- ZNF839 (zinc finger protein 839)
- CALU (calumenin)
- ELF5 (E74 like ETS transcription factor 5)
- NPTN (neuroplastin)
- RIMS2 (regulating synaptic membrane exocytosis 2)
- NR2F6 (nuclear receptor subfamily 2 group F member 6)
- SPPL2B (signal peptide peptidase like 2B)
- KHDRBS3 (KH RNA binding domain containing, signal transduction associated 3)
- ZNRF4 (zinc and ring finger 4)
- CALHM2 (calcium homeostasis modulator family member 2)
- HSPG2 (heparan sulfate proteoglycan 2)
- CEP104 (centrosomal protein 104)
- LSM14A (LSM14A mRNA processing body assembly factor)
- HLTF (helicase like transcription factor)
- EPS8 (EGFR pathway substrate 8, signaling adaptor)
- POLR3F (RNA polymerase III subunit F)
- WASHC3 (WASH complex subunit 3)
- NPTX1 (neuronal pentraxin 1)
- ARSD (arylsulfatase D)
- CD93 (CD93 molecule)
- P4HA2 (prolyl 4-hydroxylase subunit alpha 2)
- PLEKHH3 (pleckstrin homology, MyTH4 and FERM domain containing H3)
- KBTBD11 (kelch repeat and BTB domain containing 11)
- RARB (retinoic acid receptor beta)
- MAU2 (MAU2 sister chromatid cohesion factor)
- LAP3 (leucine aminopeptidase 3)
- ZNF586 (zinc finger protein 586)
- PLXNA1 (plexin A1)
- KIF18B (kinesin family member 18B)
- NQO2 (N-ribosyldihydronicotinamide:quinone dehydrogenase 2)
- PLSCR2 (phospholipid scramblase 2)
- ETS1 (ETS proto-oncogene 1, transcription factor)
- SSTR3 (somatostatin receptor 3)
- RAD50 (RAD50 double strand break repair protein)
- NOX4 (NADPH oxidase 4)
- BCLAF1 (BCL2 associated transcription factor 1)
- AOX1 (aldehyde oxidase 1)
- BMAL1 (basic helix-loop-helix ARNT like 1)
- LIMCH1 (LIM and calponin homology domains 1)
- DICER1 (dicer 1, ribonuclease III)
- HUS1 (HUS1 checkpoint clamp component)
- HEBP1 (heme binding protein 1)
- HOMER2 (homer scaffold protein 2)
- RNASEH2A (ribonuclease H2 subunit A)
- IFI44L (interferon induced protein 44 like)
- GJB5 (gap junction protein beta 5)
- PMP22 (peripheral myelin protein 22)
- RPL18 (ribosomal protein L18)
- ADRA1A (adrenoceptor alpha 1A)
- PAX8 (paired box 8)
- ERG (ETS transcription factor ERG)
- RFX1 (regulatory factor X1)
- HEMK1 (HemK methyltransferase 1, mitochondrial release factors N(5)-glutamine)
- SLC38A7 (solute carrier family 38 member 7)
- KBTBD2 (kelch repeat and BTB domain containing 2)
- POP5 (POP5 ribonuclease P/MRP subunit)
- APMAP (adipocyte plasma membrane associated protein)
- H2BC4 (H2B clustered histone 4)
- PODXL (podocalyxin like)
- ARHGAP35 (Rho GTPase activating protein 35)
- AVEN (apoptosis and caspase activation inhibitor)
- CCND2 (cyclin D2)
- DTNA (dystrobrevin alpha)
- SLC29A1 (solute carrier family 29 member 1 (Augustine blood group))
- PNLIPRP2 (pancreatic lipase related protein 2 (gene/pseudogene))
- SERPINB3 (serpin family B member 3)
- HMGA2 (high mobility group AT-hook 2)
- ZNHIT1 (zinc finger HIT-type containing 1)
- AGL (amylo-alpha-1,6-glucosidase and 4-alpha-glucanotransferase)
- KLHL26 (kelch like family member 26)
- ZYX (zyxin)
- APBA1 (amyloid beta precursor protein binding family A member 1)
- PMPCA (peptidase, mitochondrial processing subunit alpha)
- IGHM (immunoglobulin heavy constant mu)
- PLP1 (proteolipid protein 1)
- HAVCR1 (hepatitis A virus cellular receptor 1)
- ITCH (itchy E3 ubiquitin protein ligase)
- C6orf62 (chromosome 6 open reading frame 62)
- ZRSR2 (zinc finger CCCH-type, RNA binding motif and serine/arginine rich 2)
- ENPP1 (ectonucleotide pyrophosphatase/phosphodiesterase 1)
- PSORS1C2 (psoriasis susceptibility 1 candidate 2)
- EPHA3 (EPH receptor A3)
- PLXDC1 (plexin domain containing 1)
- CLIP1 (CAP-Gly domain containing linker protein 1)
- DNAJB4 (DnaJ heat shock protein family (Hsp40) member B4)
- FOXC2 (forkhead box C2)
- CCDC59 (coiled-coil domain containing 59)
- AURKA (aurora kinase A)
- MELK (maternal embryonic leucine zipper kinase)
- EPOR (erythropoietin receptor)
- HLF (HLF transcription factor, PAR bZIP family member)
- SRPK3 (SRSF protein kinase 3)
- ZSCAN16 (zinc finger and SCAN domain containing 16)
- PPCDC (phosphopantothenoylcysteine decarboxylase)
- HSPH1 (heat shock protein family H (Hsp110) member 1)
- LDLRAP1 (low density lipoprotein receptor adaptor protein 1)
- H2BC8 (H2B clustered histone 8)
- HMOX1 (heme oxygenase 1)
- EI24 (EI24 autophagy associated transmembrane protein)
- SQLE (squalene epoxidase)
- UTP14A (UTP14A small subunit processome component)
- CD44 (CD44 molecule (IN blood group))
- C1orf116 (chromosome 1 open reading frame 116)
- CFAP68 (cilia and flagella associated protein 68)
- ZSCAN12 (zinc finger and SCAN domain containing 12)
- HUNK (hormonally up-regulated Neu-associated kinase)
- ZP2 (zona pellucida glycoprotein 2)
- UBE2C (ubiquitin conjugating enzyme E2 C)
- ARIH1 (ariadne RBR E3 ubiquitin protein ligase 1)
- SLC3A2 (solute carrier family 3 member 2)
- RFPL2 (ret finger protein like 2)
- ST3GAL6 (ST3 beta-galactoside alpha-2,3-sialyltransferase 6)
- C1orf35 (chromosome 1 open reading frame 35)
- CNOT3 (CCR4-NOT transcription complex subunit 3)
- CBLL1 (Cbl proto-oncogene like 1)
- ZPBP (zona pellucida binding protein)
- GJB3 (gap junction protein beta 3)
- IL17RC (interleukin 17 receptor C)
- SLC38A6 (solute carrier family 38 member 6)
- PWP1 (PWP1 homolog, endonuclein)
- LRTM1 (leucine rich repeat transmembrane protein 1)
- KAT7 (lysine acetyltransferase 7)
- ARHGAP33 (Rho GTPase activating protein 33)
- TADA3 (transcriptional adaptor 3)
- PTMA (prothymosin alpha)
- ODR4 (odr-4 GPCR localization factor homolog)
- PHGDH (phosphoglycerate dehydrogenase)
- EN1 (engrailed homeobox 1)
- C11orf71 (chromosome 11 open reading frame 71)
- PRY (PTPN13 like Y-linked)
- CYP51A1 (cytochrome P450 family 51 subfamily A member 1)
- SLC22A1 (solute carrier family 22 member 1)
- PPP1R14B (protein phosphatase 1 regulatory inhibitor subunit 14B)
- SLC30A10 (solute carrier family 30 member 10)
- GTF2E2 (general transcription factor IIE subunit 2)
- DMWD (DM1 locus, WD repeat containing)
- PLXNB2 (plexin B2)
- ERC2 (ELKS/RAB6-interacting/CAST family member 2)

Down-regulated or lower (35):
- ADRB3 (adrenoceptor beta 3)
- AKR1C1 (aldo-keto reductase family 1 member C1)
- APOC4 (apolipoprotein C4)
- ARFRP1 (ARF related protein 1)
- ASAP3 (ArfGAP with SH3 domain, ankyrin repeat and PH domain 3)
- ATP9A (ATPase phospholipid transporting 9A)
- ATRX (ATRX chromatin remodeler)
- B4GALT7 (beta-1,4-galactosyltransferase 7)
- BABAM2 (BRISC and BRCA1 A complex member 2)
- BAMBI (BMP and activin membrane bound inhibitor)
- BBIP1 (BBSome interacting protein 1)
- BLNK (B cell linker)
- CCDC33 (coiled-coil domain containing 33)
- CD6 (CD6 molecule)
- CD69 (CD69 molecule)
- CIB2 (calcium and integrin binding family member 2)
- CLTB (clathrin light chain B)
- CPS1-IT1 (CPS1 intronic transcript 1)
- CYP2A7 (cytochrome P450 family 2 subfamily A member 7)
- DHRS2 (dehydrogenase/reductase 2)
- ECEL1 (endothelin converting enzyme like 1)
- EGFR (epidermal growth factor receptor)
- FAM50A (family with sequence similarity 50 member A)
- GATA3 (GATA binding protein 3)
- GOLPH3 (golgi phosphoprotein 3)
- HCG4 (HLA complex group 4)
- MACROH2A1 (macroH2A.1 histone)
- NGRN (neugrin, neurite outgrowth associated)
- PAICS (phosphoribosylaminoimidazole carboxylase and phosphoribosylaminoimidazolesuccinocarboxamide synthase)
- PYCR1 (pyrroline-5-carboxylate reductase 1)
- RMC1 (regulator of MON1-CCZ1)
- STAT5B (signal transducer and activator of transcription 5B)
- SUV39H1 (SUV39H1 histone lysine methyltransferase)
- TMEM258 (transmembrane protein 258)
- ZNF821 (zinc finger protein 821)
